CPC006 HCC515 6H-BRD-A31107743-0.09
Homo sapiens, Enrichr library LINCS L1000 Chem Pert

Set type: genes differentially expressed after treatment with a drug or compound
Resource: https://clue.io/

Up-regulated or higher (29):
AKR1A1, AP2S1, ATP2A3, BUB1, C5, CASP1, CCL25, CHRNA6, COPS7A, COPZ2, DNAH9, DSG2, ERBIN, GRM4, GUF1, GYG2, IFNA2, KLHL22, MARS1, MNAT1, NOTCH1, NRIP3, PDGFRA, PPP1R14B, PTN,
RADX, REX1BD, RMC1, SEC63

Down-regulated or lower (17):
HTR3A CLN3 CPSF7 OGFRL1 IARS2 ESRRA API5 ASB8 NTRK2 ATP2B1 PDE4DIP TMA16 PLEKHH3 TFIP11 ITM2B H2BC8 ADAM17
